Organism: Homo sapiens
Source: KEA3, kinase perturbations GEO library
Content: genes that change after a single kinase is perturbed (GEO study)

Genes (392):
ABCC4, ABCE1, ACAT2, ACSL1, ACTR6, ADAM19, ADAP2, ADORA2A, ADSS2, AKAP8, AMD1, AMPD2, ANKRD28, APOBEC3F, APOBEC3G, ARFGAP3, ARHGAP17, ARL6IP5, ARPC5L, ATP10D, B4GALT5, BAG2, BAZ1A, BCAR3, BCL11A,
BCL2A1, BHLHE40, BMI1, BTN2A1, BYSL, C11orf24, C21orf91, CA8, CAMK1D, CBFA2T3, CBX6, CCDC86, CCDC88C, CCL4, CD180, CD22, CD70, CD72, CDC42EP3, CDV3, CEPT1, CHD4, CHKA, CHORDC1, CHSY1,
CIAPIN1, CKAP4, CNPY3, COA4, COA7, CORO1C, CREM, CRIP1, CRYBG1, CSK, CSRNP3, CTBP2, CTSC, CTSZ, CYP51A1, DAXX, DCTN5, DCTPP1, DDIT4, DDX10, DDX21, DENND2D, DENND4B, DENND5B, DESI1,
DHCR24, DHCR7, DHX9, DIAPH1, DKC1, DLAT, DLEU2L, DNAJA1, DNAJC2, DOK3, DTX4, DUSP2, DUSP5, EAF2, EBNA1BP2, ECD, EGR2, EHD4, EIF3J, EIF4E, EIF4ENIF1, ELF4, EMG1, EMP3, ESF1,
ETF1, FADS1, FAM216A, FAM53B, FASN, FCGR2B, FCHSD2, FCRL2, FERRY3, FGD2, FKBP4, FOXN3, FUT8, GALNT14, GALNT7, GAR1, GCNT1, GM2A, GNB1L, GOLGA3, GPR18, GPR65, GRK5, GRPEL1, GSDME,
GTF2E2, GTF2I, GTPBP4, HARS1, HEATR3, HIVEP3, HMGCR, HMGCS1, HSP90B1, HSPA5, HSPA8, HSPBP1, HSPH1, HTR3A, ICAM2, ID3, IER2, IFI30, IFRD2, IGF2BP3, IKZF1, IL27RA, INSIG1, ITGA4, ITGAL,
ITGB2, ITGB7, JAM2, JMJD6, KAT2B, KDM4B, KIF3B, KLF10, KLF13, KMO, KNOP1, LARP4, LASP1, LAT2, LAX1, LCK, LIMA1, LINC00869, LMO2, LOC387820, LOC645468, LOC653256, LOC728844, LOC728866, LOC729978,
LOC732402, LPCAT1, LPIN1, LPXN, LRP8, LRRK1, LRRN3, LTA, LY9, LYL1, MAK16, MALT1, MANF, MAST3, MAT2A, MCM3AP-AS1, MDFIC, METTL1, MGLL, MIOS, MIR21, MLEC, MRPS17, MRPS28, MRTO4,
MSMO1, MTFR1, MUS81, MYBBP1A, MYD88, MZB1, NAA15, NAMPT, NCF1, NDUFAF4, NLGN4X, NOL4, NOP16, NOP2, NSD1, NSDHL, NSG1, NUCB2, NUP160, NUP98, OGFOD1, OPN3, PA2G4, PAK1IP1, PALM2AKAP2,
PCBP1, PCDHGB3, PDCL3P5, PDE9A, PDIA6, PDSS1, PEA15, PEMT, PES1, PHACTR1, PHTF2, PIEZO1, PIK3C2B, PIK3R3, PLEK, PLEKHF2, PMM2, PNP, POP1, POU2F1, PPP1R16B, PPRC1, PRDM10, PRKCD, PRKD2,
PRMT5, PRO2964, PRPF39, PSME4, PTAFR, PTGS1, PTPN6, PTPN7, PTRH2, PUM3, PUS1, PUS7, PVRIG, PWP2, RAB33A, RAB3A, RAB8B, RABEPK, RALGPS2, RANBP6, RAP2C, RASA4, RASGRP1, RASSF2, RBM12,
RCBTB2, RGL2, RGS19, RHOBTB2, RIOX2, RPL17P36, RPP40, RRP15, RRS1, RUFY1, RUNX1-IT1, RUNX3, SAMSN1, SASH3, SCD, SCO2, SDF2L1, SEC62, SEMA4A, SEPHS2, SETX, SFMBT1, SFN, SH2B2, SHLD2,
SIPA1, SIT1, SLAMF1, SLC16A6, SLC17A9, SLC23A2, SLC25A22, SLC25A32, SLC2A6, SLC31A1, SLC35D1, SLC39A14, SLC43A3, SLC5A6, SLC7A6, SLC7A7, SMIM14, SNHG17, SNUPN, SPC25, SPIB, SPON2, SQLE, SREK1, SRSF2,
SRSF3, SRSF7, ST6GALNAC4, STAU2, STIP1, STK17B, SYNCRIP, SYNE3, SYNGR2, SYPL1, TBL1XR1, TEC, TESK1, TFEB, THUMPD2, THY1, TIMM10B, TIPIN, TLCD3A, TLR1, TMC6, TNF, TNFAIP8, TNFRSF17, TOB1,
TOB2, TOR3A, TP53BP1, TPM4, TRAF3IP3, TRAF4, TRAF5, TRIB1, TRIB3, TRIM8, TSEN2, TSLIG3A, TTC9, TXNIP, UBR5, UBXN8, UCHL5, UCK2, USP2, USP36, UTP20, UTP3, VASP, VAV1, VCPKMT,
WDR3, WDR43, WDR46, WDR77, WTAP, XYLT1, ZBTB38, ZCCHC2, ZFP36, ZMIZ1, ZMPSTE24, ZNF232, ZNF318, ZNF395, ZNF573, ZNF586, ZNF593

Set: SYK DRUGINHIBITION HUMAN GSE34176 SAMPLE 1930
